BRD-K42728290_NVP-BGJ398_A375_24_h_0.04_um
Homo sapiens, Harmonizome dataset LINCS L1000 CMAP Signatures of Differentially Expressed Genes for Small Molecules

Set type: small molecule perturbation
Association: gene-small molecule associations by differential expression of gene following small molecule perturbation
Measurement: gene expression by L1000 assay

Increased expression (78):
HLA-DQA1, CEACAM1, RHOA, GALNT12, SELENOP, GBP1, TMEM176A, PPP2R5E, AZGP1, YBX3, MARCHF6, DICER1, FOXO1, DAPK1, IGLV2-23, IGHA1, ME2, WARS1, RPS4Y1, FMOD, TMEM176B, DSC2, LGALS2, GOLM1, IGHD,
NDFIP1, MEST, MTSS1, KRT18, IGHM, GBP2, DUSP1, CREB1, ATP1B1, MAP7, KIF5B, CHGB, MAGED1, CLDN4, PRAME, KLHDC10, IGKV3-20, TCEAL9, SRC, CAVIN1, MAGEB2, RSU1, CSRP1, TRIP6, C1S,
IGKV4-1, MMP12, CXCL10, NFE2, FAM30A, TSPAN6, RRP12, CXCL13, MALL, IGLJ3, HSPA2, POLR2L, ATP2A2, SOD2, SIK1, GSTA4, ZDHHC11, SERPING1, NCOA1, IGLV1-40, IGL, CXCL11, CD14, KLF4, 1060P11.3,
IGKV1-5, SLC26A2, CXCL9

Decreased expression (31):
ABCG2 ADGRG6 ADIRF ALCAM ATP6V0E1 CCND1 CDKN2A CEP57 DNAJB6 EI24 GOLGA8A GULP1 IARS2 ID3 ISG15 LPAR6 MSMO1 NQO1 NR1H2 PDLIM4 PIK3C2B PLAU PSD3 PYCARD RSRP1
S100A11 SC5D SORL1 TRIM2 UCP2 VDAC1
